Organism: Homo sapiens
Source: Enrichr library LINCS L1000 Chem Pert
Set type: genes differentially expressed after treatment with a drug or compound
Resource: https://clue.io/

Up-regulated or higher (112):
EPHX2, PSRC1, CEP68, DAZAP2, MIA2, TRD, PKP3, DHRS12, HACD3, CCND2, MAPKBP1, KCNK1, ATN1, CLEC10A, CCDC85C, DUSP22, HLTF, FGA, ARMC6, CELF2, EIF1AX, DRD1, HRH3, ST6GAL1, IQGAP1,
ZWINT, CCDC22, RALBP1, BTN3A2, CHD4, CCNC, CCHCR1, H2AX, EI24, CLDN7, PROS1, ACHE, CARHSP1, AURKA, HBB, ARID5B, EBF2, DIMT1, CARMIL1, CNDP2, DDB2, PGRMC1, ARHGAP35, ZXDC, PAIP1,
IDUA, TAF1A, CLASP2, SYNRG, ELP4, HIGD2A, BAP1, ADH5, GM2A, DCAF11, CASKIN2, C2CD2L, HARS1, NOP14-AS1, HIGD1B, ENSA, AMDHD2, TBC1D1, SNX6, HADH, DPM2, CCL5, ZXDB, ADAP2, ADCYAP1,
ITCH, RAP1GAP, ATP5F1D, PNP, CCL7, ANGPT2, CLU, KRIT1, DYNC1LI2, DDX17, COL14A1, FRS2, CLDND1, HDC, ABI2, KCND3, CDKN2D, KXD1, LHCGR, IFNA2, CFH, CRBN, PTPRC, BNIP3L, TLCD3A,
ENDOU, DR1, CRB1, AKAP9, TAF4B, CYB5R2, CAPG, RAD50, CD164, DLEC1, HEXB, GZMH

Down-regulated or lower (110):
ASTN1 TCF20 ALG5 RRN3 WASHC4 DDR2 CDK6 ICAM3 AHI1 PCM1 IL1B CTDP1 DLX4 ST7 DNAI1 CTBP2 FH UGGT1 EGR4 RGS10 ACRV1 KCNJ5 CLEC1B VPS28 CLPP
COL4A3 MTCL1 CDC45 EXOSC4 H2AC8 IDS CEP85 LINC01565 POLR1HASP CNOT3 EFCAB11 GRM4 FGFR2 FBXW7 AGPAT2 BTN3A1 HIVEP2 ARHGAP15 CREBZF ANO10 EGFL6 DGCR5 DAXX AK2 CASP6
BAD CALML4 BCL6 ACOT7 CTSE DHX16 ADAMTS8 HAX1 GBE1 EXOSC2 ITPR1 CYP1B1 RPS28 TSPAN3 CDC42 UBR5 CLN5 ZNF232 CCDC28A CALML5 CASK ANKRD27 VIPAS39 FER ATG12
GRIN1 FXYD3 CD7 OSGIN1 FOXG1 CDC6 COG7 SNTB2 TFDP1 MBNL1 FAM13A TRAPPC6A TRIB1 PPP1R17 AMBN EHD3 EPB41L1 ADAP1 GML CMKLR1 H3C11 BMP4 ALDOA KLHL21 SEC61A2
CAMSAP2 ALDH9A1 ATP6V1D GPATCH3 EGFR MYLK PGRMC1 TCERG1 TIAM1 AGXT

Set: CPC006 MCF7 6H-bx-795-10.0
